Organism: Homo sapiens
Source: Harmonizome dataset CM4AI KOLF21J CRISPRi Gene Perturbation Atlas
Set type: gene perturbation
Association: gene-gene perturbation associations by differential expression of gene A following perturbation of gene B
Measurement: gene expression by RNA-seq

Increased expression (224):
MYBPHL, OR2B6, HORMAD1, KRT20, LRRC14B, SKOR2, DSG3, ARHGAP36, TUBB8, GABRA4, SLC35G5, TSGA13, EGFLAM, ARID3C, SLC6A7, CHRND, SCGN, PI16, NANOS3, AKR1C2, TEX13B, ARSF, MROH2B, MYO1A, MYO1G,
FAM181A, BOLA2, HRG, DHRS9, SPDEF, ICAM2, CACNG3, ADH6, TAS2R10, LRRC10B, RGPD4, OCM2, PSCA, CRX, NUDT18, TREML2, MMP20, TAS2R13, LPA, TMEM225, EXOC1L, PLN, RHCE, STX11, PKD2L1,
LELP1, APOBEC3A, GRAP, ZNF441, SELL, SIM1, GPR33, SMIM35, TUBB8B, CPHXL, CIROP, ACOD1, GNGT2, CES4A, ST6GALNAC1, CD300LF, SLC22A8, ZG16B, AXDND1, WNT11, NXPE2, IRF5, WDR38, RLBP1, PLCXD3,
FPR3, COL19A1, CBLN3, AMHR2, HNF1A, LTA, C7, FOXI2, LSP1, GDF10, TLR6, OVOL3, MSX2, FAM187B, TMEM88, HSPB9, C11orf97, CLRN1, CYP4F22, MAB21L3, COX6A2, DRD3, BCO1, KLK15, KLHL6,
CST1, CEACAM16, CYBB, PLA2G4D, TIGIT, APOD, OR56A3, RGSL1, GP2, KLK6, CFAP47, FSHR, SERPINB3, GAS2L2, LAMB4, VPS28, SMPD1, SRD5A2, BTG4, GALNTL5, LGALS12, CLEC1A, UTS2B, TG, PLA2G12B,
DLX3, PRTN3, SLC6A20, CD27, TCAP, LY6G6C, SCGB2A1, ADGRF5, AMER2, TAS2R43, C9orf50, TMEM156, AMDHD1, LRRC31, SP100, PTCRA, IFITM10, DBX2, FOXG1, CEACAM21, SLFN12L, CHAT, FGF10, GPRC5D, ANGPTL6,
SLC47A2, VPS35, DUSP29, BMS1, ZNF35, ATP6V1B2, CA7, FAM86B2, NDUFA5, DDX10, HERC5, POLR3GL, PUS7L, PPP2R2A, HSPA1A, METTL13, BTN2A1, CHST11, ZDHHC24, LPAR5, CPHXL2, ALOX15, AKAP14, RNF215, RAF1,
RSPH10B2, GTF2E2, SHF, C1QTNF12, HSD17B10, SEL1L3, C6orf118, HORMAD2, LAIR1, SPIRE2, SYCE1L, FANCM, DHCR24, MEX3A, NUP133, PODXL, TUBGCP4, KMT2B, KIAA1217, COQ8B, VCF1, SORBS2, SYF2, EHHADH, CD22,
LRRC8C-DT, C19orf67, LRRC26, SUSD2, UPP1, TMEM190, RBP1, CENPQ, UGT8, CTNNB1, DGCR8, ZNF559, TOMM40, VEGFC, SYT9, ZRSR2, PPIL6, PARP6, PRR5L, LIG1, SPIN2A, POLR3B, PALS2, RXRB

Decreased expression (98):
- LTBP2 (latent transforming growth factor beta binding protein 2)
- TRPV3 (transient receptor potential cation channel subfamily V member 3)
- NUDT14 (nudix hydrolase 14)
- TMEM121 (transmembrane protein 121)
- MPP4 (MAGUK p55 scaffold protein 4)
- MIXL1 (Mix paired-like homeobox)
- ZNF582 (zinc finger protein 582)
- ASCL5 (achaete-scute family bHLH transcription factor 5)
- BDKRB2 (bradykinin receptor B2)
- RERGL (RERG like)
- FRG2C (FSHD region gene 2 family member C)
- CLDN14 (claudin 14)
- C11orf87 (chromosome 11 open reading frame 87)
- SLC39A5 (solute carrier family 39 member 5)
- ARFGAP1 (ARF GTPase activating protein 1)
- OR2A5 (olfactory receptor family 2 subfamily A member 5)
- CRIPTO3 (cripto, EGF-CFC family member 3)
- ZNF329 (zinc finger protein 329)
- ARHGEF38 (Rho guanine nucleotide exchange factor 38)
- HGD (homogentisate 1,2-dioxygenase)
- ACVR1C (activin A receptor type 1C)
- CCNB3 (cyclin B3)
- GJB5 (gap junction protein beta 5)
- FETUB (fetuin B)
- GABRA2 (gamma-aminobutyric acid type A receptor subunit alpha2)
- GCKR (glucokinase regulator)
- TMED6 (transmembrane p24 trafficking protein 6)
- SLC25A34 (solute carrier family 25 member 34)
- KCNA6 (potassium voltage-gated channel subfamily A member 6)
- F2RL2 (coagulation factor II thrombin receptor like 2)
- F11 (coagulation factor XI)
- HPX (hemopexin)
- ZNF835 (zinc finger protein 835)
- EBF2 (EBF transcription factor 2)
- CYP2C8 (cytochrome P450 family 2 subfamily C member 8)
- INPP1 (inositol polyphosphate-1-phosphatase)
- ARRDC3 (arrestin domain containing 3)
- STARD8 (StAR related lipid transfer domain containing 8)
- EFHD2 (EF-hand domain family member D2)
- NUCB1 (nucleobindin 1)
- RFT1 (RFT1 glycolipid translocator homolog)
- IRAK4 (interleukin 1 receptor associated kinase 4)
- LTBP3 (latent transforming growth factor beta binding protein 3)
- GNA14 (G protein subunit alpha 14)
- SPINK8 (serine peptidase inhibitor Kazal type 8 (putative))
- MANBAL (mannosidase beta like)
- TMEM69 (transmembrane protein 69)
- MECOM (MDS1 and EVI1 complex locus)
- NKX3-1 (NK3 homeobox 1)
- AVPI1 (arginine vasopressin induced 1)
- OTUD7B (OTU deubiquitinase 7B)
- PDCD6 (programmed cell death 6)
- SAT1 (spermidine/spermine N1-acetyltransferase 1)
- DENND1A (DENN domain containing 1A)
- LLGL1 (LLGL scribble cell polarity complex component 1)
- SLC25A11 (solute carrier family 25 member 11)
- PLOD2 (procollagen-lysine,2-oxoglutarate 5-dioxygenase 2)
- ZNF665 (zinc finger protein 665)
- SRSF6 (serine and arginine rich splicing factor 6)
- PEPD (peptidase D)
- SLC39A6 (solute carrier family 39 member 6)
- ZNF254 (zinc finger protein 254)
- RAPGEF6 (Rap guanine nucleotide exchange factor 6)
- ZYG11B (zyg-11 family member B, cell cycle regulator)
- TAC3 (tachykinin precursor 3)
- SCARF2 (scavenger receptor class F member 2)
- SLIT3 (slit guidance ligand 3)
- HJV (hemojuvelin BMP co-receptor)
- CFAP52 (cilia and flagella associated protein 52)
- TEX46 (testis expressed 46)
- FAM43A (family with sequence similarity 43 member A)
- EFNB3 (ephrin B3)
- ZFP92 (ZFP92 zinc finger protein)
- KLF5 (KLF transcription factor 5)
- ACKR3 (atypical chemokine receptor 3)
- C19orf38 (chromosome 19 open reading frame 38)
- ME1 (malic enzyme 1)
- INTS13 (integrator complex subunit 13)
- TNFRSF19 (TNF receptor superfamily member 19)
- RNF157 (ring finger protein 157)
- LRP10 (LDL receptor related protein 10)
- ZNF880 (zinc finger protein 880)
- ZWINT (ZW10 interacting kinetochore protein)
- LONP2 (lon peptidase 2, peroxisomal)
- LCA5L (lebercilin LCA5 like)
- GPR87 (G protein-coupled receptor 87)
- HCN3 (hyperpolarization activated cyclic nucleotide gated potassium channel 3)
- CCZ1 (CCZ1 vacuolar protein trafficking and biogenesis associated)
- LDHD (lactate dehydrogenase D)
- P4HTM (prolyl 4-hydroxylase, transmembrane)
- SARM1 (sterile alpha and TIR motif containing 1)
- RRS1 (regulator of ribosome synthesis 1)
- AGL (amylo-alpha-1,6-glucosidase and 4-alpha-glucanotransferase)
- BAG1 (BAG cochaperone 1)
- POMGNT2 (protein O-linked mannose N-acetylglucosaminyltransferase 2 (beta 1,4-))
- IARS2 (isoleucyl-tRNA synthetase 2, mitochondrial)
- INO80 (INO80 complex ATPase subunit)
- TMEM184B (transmembrane protein 184B)

Gene set: SYCP2
synaptonemal complex protein 2. The synaptonemal complex is a proteinaceous structure that links homologous chromosomes during the prophase of meiosis. The protein encoded by this gene is a major component of the synaptonemal complex and may bind DNA at scaffold attachment regions. The encoded protein requires synaptonemal complex protein 3, but not 1, for inclusion in the synaptonemal complex. [provided by RefSeq, Jul 2008] (NCBI Entrez Gene Database, 10388)
